Compound: genistein
Species: Homo sapiens
Database: DSigDB
Evidence: expression signature from Connectivity Map microarrays

Down in HL60 cells (4):
RASGRP2 HGF BCL2 CCDC86

Up in HL60 cells (18):
AREG, CCL20, CD86, DOCK4, EGR1, FTH1, IL1B, KYNU, MIR612, NEAT1, NR4A2, NR4A3, PHLDA1, PLSCR1, PTGS2, SAT1, THBS1, TNFAIP6

Down in MCF7 cells (4):
- ARHGDIA (Rho GDP dissociation inhibitor alpha)
- CYP1B1 (cytochrome P450 family 1 subfamily B member 1)
- SEPTIN9 (septin 9)
- ZFP36L1 (ZFP36 like 1 zinc finger CCCH-type)

Up in MCF7 cells (6):
PDZK1 CXCL12 DNAJB9 MYBL1 EGR3 LINC00273
